Organism: Homo sapiens
Source: Harmonizome dataset Tahoe Therapeutics Tahoe 100M Perturbation Atlas
Set type: drug perturbation
Association: gene-drug perturbation associations by differential expression of gene following drug perturbation
Measurement: gene expression by RNA-seq

Increased expression (100):
MT2A TM4SF1 AKAP12 GRAMD1B TXNRD1 GAPDH AHNAK RPL4 SVIL PITPNC1 FTH1 SIPA1L1 IER3 HDAC9 THSD4 CFLAR STC1 BICC1 ITGA2 EIF1 OSMR RPLP1 HLA-B BASP1 TIMP1
CD99 INHBA H1-0 HSPA8 EGR1 PRDX1 CYP24A1 VMP1 ANGPTL4 RPL26 ITFG1 RPS12 BCAR3 PFKP VPS13B PFKFB3 CYTH1 RPL34 MKI67 ASPH AFF4 HMOX1 RPS8 SPIDR HLA-A
SFTPA2 RPTOR LOC112694756 PRKN KYNU ZMYND8 FAM107B AGO2 CDK12 SUPT6H HLA-E SPTBN1 JUN S100A6 RFFL PRRC2A KLF6 MAML3 ERRFI1 FLNB LAMC2 NNMT MYH9 SERF2 RPS2
LOC102724023 PPP1R15A PTTG1IP GPATCH8 TPT1 ARL5B ETV3 EEF1A1 AGAP1 SEMA3C DENND4A SHANK2 IQGAP1 HNRNPL CREBBP ZNRF1 HDLBP BICD1 HLA-C PTPRF BZW1 FGB SDC4 WWTR1 SH3KBP1

Decreased expression (100):
HSP90AA1, PABPC1, VIM, HMGA1, ERBIN, TOP2A, PTMA, HSP90AB1, ROBO2, TFG, TPM3, KTN1, HSP90B1, ERO1A, RBM25, RPLP0, PCBP2, GPRC5A, PPP3CA, KIF5B, PRKDC, EDIL3, CCNL1, BIRC3, FMNL2,
PDE4D, ZNF207, CITED2, NR4A2, UBA6, COPA, SLC2A3, CALM1, LANCL1, TRA2A, PDIA3, LDHB, ECT2, PA2G4, NQO1, MIS18BP1, PSMD14, ACTR2, FTL, PARD3, HSPD1, VDAC1, PDIA6, UBR5, NUCKS1,
YY1, USP3, MAP1LC3B, PSMA7, YWHAB, WAC, TRIO, RTN4, MBNL1, MLLT10, RNF145, CCT5, POTEF, RICTOR, PRR16, ENAH, CRIM1, HNRNPA2B1, PTBP2, PAWR, NEBL, FNDC3B, CYB5B, CBX3, LRPPRC,
TMOD3, CDK6, ANKRD28, MAP3K2, NUP58, HELZ, RBPJ, MAP4K5, PNN, SEPTIN7, TBL1XR1, ATP1B3, PTPN12, DHX15, ELL2, RANBP9, BRWD1, NFIA, TMSB10, LYPLA1, SPDYA, TMEM123, PDLIM5, KCNMA1, ITCH

Gene list: Hexylresorcinol_NCI-H2030
Hexylresorcinol perturbation in NCI-H2030 cell line (Tahoe Therapeutics)
